CRCGN015_MCF10A.WT.HP_24H:C14
Homo sapiens, Harmonizome dataset Carcinogenome Chemical Perturbation Carcinogenicity Signatures

oxyquinoline 33.82 um perturbation at 24 h in MCF10A.WT.HP (Carcinogenome)

Set type: small molecule perturbation
Association: gene-small molecule perturbation associations by differential expression of gene following small molecule perturbation
Measurement: gene expression by L1000 assay

Increased expression (84):
- PPP1R13B (protein phosphatase 1 regulatory subunit 13B)
- MAMLD1 (mastermind like domain containing 1)
- ADO (2-aminoethanethiol dioxygenase)
- SPAG4 (sperm associated antigen 4)
- CXCL2 (C-X-C motif chemokine ligand 2)
- WIF1 (Wnt inhibitory factor 1)
- INTS3 (integrator complex subunit 3)
- PHKA1 (phosphorylase kinase regulatory subunit alpha 1)
- GFOD1 (Gfo/Idh/MocA-like oxidoreductase domain containing 1)
- DHCR24 (24-dehydrocholesterol reductase)
- ACAA1 (acetyl-CoA acyltransferase 1)
- CNRIP1 (cannabinoid receptor interacting protein 1)
- NRBF2 (nuclear receptor binding factor 2)
- CRTAM (cytotoxic and regulatory T cell molecule)
- TCEA2 (transcription elongation factor A2)
- TMLHE (trimethyllysine hydroxylase, epsilon)
- COMP (cartilage oligomeric matrix protein)
- SYNPO2L (synaptopodin 2 like)
- USP13 (ubiquitin specific peptidase 13)
- MTM1 (myotubularin 1)
- CXCL3 (C-X-C motif chemokine ligand 3)
- ZSCAN26 (zinc finger and SCAN domain containing 26)
- ZNF559-ZNF177 (ZNF559-ZNF177 readthrough)
- CLEC1A (C-type lectin domain family 1 member A)
- SMG9 (SMG9 nonsense mediated mRNA decay factor)
- CCNF (cyclin F)
- KAT2B (lysine acetyltransferase 2B)
- DPYSL3 (dihydropyrimidinase like 3)
- ACHE (acetylcholinesterase (Yt blood group))
- GATA4 (GATA binding protein 4)
- CD1B (CD1b molecule)
- POPDC2 (popeye domain cAMP effector 2)
- IGSF3 (immunoglobulin superfamily member 3)
- GRB10 (growth factor receptor bound protein 10)
- GZMH (granzyme H)
- CCNA1 (cyclin A1)
- CD177 (CD177 molecule)
- ZNF223 (zinc finger protein 223)
- CPLANE1 (ciliogenesis and planar polarity effector complex subunit 1)
- MAGEA11 (MAGE family member A11)
- SCN7A (sodium voltage-gated channel alpha subunit 7)
- MSMB (microseminoprotein beta)
- ADH7 (alcohol dehydrogenase 7 (class IV), mu or sigma polypeptide)
- SMUG1 (single-strand-selective monofunctional uracil-DNA glycosylase 1)
- RYR2 (ryanodine receptor 2)
- NDST2 (N-deacetylase and N-sulfotransferase 2)
- LHX2 (LIM homeobox 2)
- GRN (granulin precursor)
- CKM (creatine kinase, M-type)
- KLRC3 (killer cell lectin like receptor C3)
- BTNL2 (butyrophilin like 2)
- MID2 (midline 2)
- ICAM4 (intercellular adhesion molecule 4 (Landsteiner-Wiener blood group))
- JCAD (junctional cadherin 5 associated)
- ANKH (ANKH inorganic pyrophosphate transport regulator)
- CAMTA1 (calmodulin binding transcription activator 1)
- DHX32 (DEAH-box helicase 32 (putative))
- JHY (junctional cadherin complex regulator)
- MAB21L1 (mab-21 like 1)
- MCPH1 (microcephalin 1)
- TRPM6 (transient receptor potential cation channel subfamily M member 6)
- SUSD4 (sushi domain containing 4)
- JAG2 (jagged canonical Notch ligand 2)
- ZFP30 (ZFP30 zinc finger protein)
- RIT2 (Ras like without CAAX 2)
- MAGEA9B (MAGE family member A9B)
- TBCEL (tubulin folding cofactor E like)
- CCDC88C (coiled-coil and HOOK domain protein 88C)
- GSPT2 (G1 to S phase transition 2)
- MYL1 (myosin light chain 1)
- SLC36A1 (solute carrier family 36 member 1)
- KRT8 (keratin 8)
- CHIT1 (chitinase 1)
- GRWD1 (glutamate rich WD repeat containing 1)
- KRT38 (keratin 38)
- ZNF426 (zinc finger protein 426)
- OXTR (oxytocin receptor)
- IRS4 (insulin receptor substrate 4)
- UROS (uroporphyrinogen III synthase)
- CHRM3 (cholinergic receptor muscarinic 3)
- H2AJ (H2A.J histone)
- NXF2B (nuclear RNA export factor 2B)
- FRAT1 (FRAT regulator of Wnt signaling pathway 1)
- KLRG1 (killer cell lectin like receptor G1)

Decreased expression (43):
KIF14 RNF167 HMG20B WASHC4 NPDC1 TXNDC9 UFM1 MSN HAT1 SPAG7 MTFR1 DYNC1I2 UNC50 COX5B STAMBP PFN1 CD81 TMEM131 COQ10B C1GALT1 PSMD14 LIPT1 MRPL42 TP53RK OLA1
PRKACB DNAJC1 RPIA SEC62 POLG2 UGGT1 TKT HOXA10-HOXA9 GPBP1L1 RPA3 CTDNEP1 ETFB BARD1 DNAJC10 EIF5B WARS2 AFTPH GORASP2
